Set: Prestwick-674-6034
Species: Homo sapiens
Database: Harmonizome dataset CMAP Signatures of Differentially Expressed Genes for Small Molecules
Set type: small molecule perturbation
Association: gene-small molecule associations by differential expression of gene following small molecule perturbation
Measurement: gene expression by microarray

Increased expression (98):
ESS2, ARSD, CCL19, CAMK2B, CES3, KCNJ2, CCDC28B, EZR, A4GNT, ZNF345, CD70, TUBA8, IGFALS, NCOR2, ZNF44, TRH, SIGLEC8, CIZ1, MEGF6, CFAP45, FSCN3, SNCAIP, SIGLEC7, SPOCK3, TAF6L,
PRB1, DGCR8, CHRNA4, CYP2C8, GSTT4, EFS, TYRO3, MYO1A, NHERF2, SEMA3G, TJAP1, MYL4, ASIC4, COL3A1, TIMP3, OR2W1, AKR1C1, RAB33A, KCNH6, PYY, UTP14A, LY6G6C, PAX2, GABRQ, DLGAP1,
CD79A, SYN3, GABRR1, DCBLD2, MOB3B, FGF16, PCDHGC3, DUSP9, TNFRSF10C, STAT6, FLJ21369, B3GAT1, HFE, PVR, TRPC2, POU2F2, EMID1, FGF1, TGM2, SP140, TPPP, MEF2C, MXD4, CYP26A1, PEG10,
HPR, HLF, ARFGEF2, TAPBP, MAOB, DMPK, DNAJA4, LIMCH1, NOX5, RGS12, STATH, AKAP1, CAMK4, HOXA10, ERO1B, PRUNE2, HTR1E, KRT83, HR, L3MBTL1, ASB4, CD5L, VIM

Decreased expression (98):
ACADS, ADAM15, ADM, ADTRP, ALOX15, AOC2, BAGE, BCAS1, BMP4, CAMK1, CBL, CCDC9, CCNL2, CCNO, CDKN2D, CHKB, CHRM3, CHST10, CLCN6, CLN6, CNNM4, CNTFR, COPZ2, CRABP1, CRMP1,
CXADR, DGKE, EHMT1, EMSY, ENO3, EPB41L5, FAM76A, FBXL6, FLT4, FOXN2, GADD45G, GLCE, GSTCD, HDAC5, HOXC5, HSPA1L, IMPACT, KCNK12, KCNN2, KIF13B, KLK5, LMX1B, LOC390998, LTBP2, MAFB,
MAP3K8, MAP4K2, MAST3, MMP9, MRNIP, NDOR1, NEUROD4, NT5DC3, P2RY4, PARD6A, PCDHA6, PIM2, PMP22, PPP1R9A, PRR4, RETSAT, RPGR, SCN10A, SCUBE2, SEC14L2, SEMA6D, SLC17A2, SLC3A1, SLC66A1, SLIT2,
SMARCAL1, STIM1, SYCP2, TEP1, TMCC2, TOR4A, TRAIP, TRDMT1, TRPV1, TSNAXIP1, TUBA3C, UPK3B, USB1, VPS9D1, YY2, ZFHX4, ZMAT5, ZNF180, ZNF35, ZNF442, ZNF573, ZNF747, ZSCAN31
